GR-159897
Homo sapiens, Enrichr library LINCS L1000 Chem Pert Consensus Sigs

Set type: genes differentially expressed after treatment with a drug or compound
Resource: https://maayanlab.cloud/sigcom-lincs/#/Download

Up-regulated or higher (245):
ABHD4, ACLY, ADAM10, ADAMTS1, ADAMTS5, ADH1B, AFF1, AGTR1, AHNAK2, AHSP, ALAS2, ALDH1A3, ALDH3A1, AMACR, AMOTL2, ANXA3, AOX1, APOC1, AQP1, AQP3, ARG2, ARHGAP29, ARHGAP6, ARHGEF3, ARHGEF7,
ARMCX1, ATXN7L3B, BASP1, BAZ2B, BCHE, C3, C7, CALD1, CARHSP1, CCL5, CD46, CDK5R1, CDKN1C, CEP57, CES1, CFB, CHGB, CHI3L2, CHRDL1, CHRNA3, CLCA2, CLIC3, CLIC5, CLTC, COLEC12,
COX7A1, CRYAB, CSGALNACT1, CST1, CTSH, CYP1B1, CYP51A1, DES, DHCR24, DHCR7, DLST, DNM1, DPYD, DSG3, DSP, DST, E2F2, EML3, EMP3, ERG28, EXOSC4, FABP4, FADS1, FADS2, FADS3,
FDFT1, FDPS, FHL1, FILIP1L, FLNA, FLRT3, FXYD3, FZD4, GABRE, GATM, GNG12, GPATCH8, GPNMB, GPSM3, GPX3, GREM1, GRK5, GSDME, GSTA4, GULP1, GYPC, HACD1, HBD, HEG1, HES1,
HMGCR, HMGCS1, HOPX, HSD17B12, ID4, IDH1, IDI1, IFRD2, IGFBP2, IGHMBP2, INSIG1, ISL1, ITIH5, KANK2, KCNN2, KRT13, KRT15, KRT7, KRT81, L1CAM, LAMB1, LAT2, LCN2, LDLR, LDOC1,
LGALS8, LIPG, LMOD1, LSS, LTA, LTF, LYST, MAFB, MCOLN1, MEIS1, MEIS2, MELK, MGP, MPPED2, MSMO1, MTCL1, MYH10, MYH11, NEU1, NINL, NOP10, NOVA1, NPY, NR2F2, NSDHL,
NT5E, NYNRIN, OBSL1, OSBPL10, PARD3, PBX1, PCDH9, PCP4, PDZK1IP1, PDZRN3, PICALM, PIK3C2B, PIP4K2B, PITX1, PLAT, PLN, PLSCR4, PMEPA1, PPL, PRKAR2B, PRKCA, PTGES, PXDN, QPCT, RBFOX2,
REEP1, REG3A, RGS5, RHCG, RNF144A, RNF167, RTN2, S100A12, S100A6, S100A7, S100A8, S100A9, S100P, SC5D, SCAND1, SCD, SCEL, SERPINB2, SERPINB3, SERPINB4, SERPINE2, SFRP1, SLC11A2, SLC12A2, SLC25A37,
SLC35E2B, SLC43A3, SLIT2, SNX1, SORBS2, SPOCK1, SPRR2B, SQLE, SREBF2, SRSF5, STK38, SVIL, SYNM, TACSTD2, TARP, TBC1D4, TCF12, TFPI, TGFB1I1, TGFBR2, TGFBR3, TGM1, TGM2, TIMP3, TIMP4,
TLN1, TM7SF2, TMEM126B, TNC, TNFAIP2, TNFRSF21, TNFSF10, TNS1, TNXB, TPCN1, TRIP10, TUG1, VAT1, WASHC4, XPNPEP2, ZCCHC14, ZFP36L1, ZFR, ZNF185, ZNF318

Down-regulated or lower (247):
ACKR3 ACOT9 ACTA2 ADA2 ADAM28 AHCYL2 AK1 AKIRIN1 AKR1C3 ALPL ANO1 ANXA5 AOC1 AP3S1 AQP8 ARL14 ARL3 ARL4A ARPP19 ASNS ATF3 AUTS2 AZIN1 BHLHE41 BTG3
C1QA C4BPA CA2 CACNA2D2 CALML4 CCND2 CD52 CDH1 CDK2AP1 CHAC1 CHCHD7 CHI3L1 CHMP4A CKS2 CLCA1 CLDN10 CLEC7A COPS7A COPZ2 CP CPA3 CRELD2 CRP CTSS CXCL13
CYP2J2 DDAH1 DMD DNAJC2 DRC9 EFHC1 EGLN3 EIF5 ENO1 ENPP1 ENPP2 EPB41L4B EPCAM ESRP1 F2RL1 FABP7 FAM13A FAR2 FCGBP FGA FGG FKBP11 FKBP1B FOXG1 FTH1
GADD45B GCNT3 GLT8D1 GNAI1 GNAQ GNB1 GPA33 GPM6B GPRC5B GPX2 GRSF1 HAL HEY1 HILPDA HOXB6 HOXD1 HPRT1 HSD11B1 HSD17B2 IFRD1 IL1R2 IL2RA IL6R IMPA1 ITM2C
JCHAIN KLF6 KLF9 KLHL21 KRAS LEFTY1 LGALS4 LIMK2 LOX LSM5 LY75 LYZ MARCKSL1 MBP MECOM MKNK1 MMP1 MMP10 MMP12 MMP13 MRTO4 MS4A12 MT1F MT1X MUC2
MYCBP MYCL NCALD NEK3 NETO2 NLRP2 NPTX2 NRIP3 ORM1 P3H2 P4HA1 PAEP PFKFB3 PFKL PFN2 PIGR PIP4K2C PIR PKP2 PLA1A PLA2G10 PLGRKT PLS3 PLSCR3 PNO1
PON2 PPA1 PPIB PPM1B PPT1 PRDX4 PSAT1 PTGS2 PTHLH PTN PTP4A2 PTTG1IP QKI RAB40B RBM3 RCAN1 RGCC RHOB RHOC RNASE1 RPA3 RRS1 RUBCNL S100A10 SAT1
SCGB2A1 SCNN1A SEC61B SEC61G SELE SELENOW SERPINA1 SERPINA7 SGPP1 SH3BGRL3 SHB SHMT2 SKP1 SLAMF7 SLC12A7 SLC20A1 SLC25A14 SLC25A46 SLC26A3 SLC27A3 SLC35A2 SLC35D2 SLC6A3 SLC7A11 SMAD1
SMYD2 SNRPE SOX9 SPAG1 SPATS2L SPINK1 SPINK4 SRI SRM STC2 STEAP3 SUMO3 SUPV3L1 SYBU TAGLN2 TCIM TCP1 TEX10 TFPI2 TIAM1 TIGAR TMEM176A TMEM176B TOX TPD52
TPPP3 TSPAN13 TSPAN3 TSPO TTC39A TXN TXNL4A UBE2E3 UBE2G2 UCHL1 UGT2B17 VAMP8 VNN1 VOPP1 WNT5B YWHAH YWHAZ ZBTB10 ZC2HC1A ZFAND5 ZG16 ZNF586
